Organism: Homo sapiens
Source: Harmonizome dataset LINCS L1000 CMAP Signatures of Differentially Expressed Genes for Small Molecules
Set type: small molecule perturbation
Association: gene-small molecule associations by differential expression of gene following small molecule perturbation
Measurement: gene expression by L1000 assay

Increased expression (52):
- 1060P11.3
- ALOX5AP (arachidonate 5-lipoxygenase activating protein)
- AMIGO2 (adhesion molecule with Ig like domain 2)
- ATM (ATM serine/threonine kinase)
- C3 (complement C3)
- CD38 (CD38 molecule)
- CDC42EP3 (CDC42 effector protein 3)
- CHGB (chromogranin B)
- CHRDL1 (chordin like 1)
- COG7 (component of oligomeric golgi complex 7)
- CORO1A (coronin 1A)
- CPM (carboxypeptidase M)
- CXCL13 (C-X-C motif chemokine ligand 13)
- CYP4B1 (cytochrome P450 family 4 subfamily B member 1)
- DDR1 (discoidin domain receptor tyrosine kinase 1)
- FHL1 (four and a half LIM domains 1)
- GABRP (gamma-aminobutyric acid type A receptor subunit pi)
- GULP1 (GULP PTB domain containing engulfment adaptor 1)
- GUSBP3 (GUSB pseudogene 3)
- HLA-DQA1 (major histocompatibility complex, class II, DQ alpha 1)
- HPGD (15-hydroxyprostaglandin dehydrogenase)
- HSPB8 (heat shock protein family B (small) member 8)
- IFNAR1 (interferon alpha and beta receptor subunit 1)
- IGF1 (insulin like growth factor 1)
- IL13RA2 (interleukin 13 receptor subunit alpha 2)
- IRAG2 (inositol 1,4,5-triphosphate receptor associated 2)
- ITGA3 (integrin subunit alpha 3)
- ITGA4 (integrin subunit alpha 4)
- JAG1 (jagged canonical Notch ligand 1)
- KRT7 (keratin 7)
- LDOC1 (LDOC1 regulator of NFKB signaling)
- LOC100505650
- MED13L (mediator complex subunit 13L)
- MEF2C (myocyte enhancer factor 2C)
- MYOF (myoferlin)
- NPIPB3 (nuclear pore complex interacting protein family member B3)
- OSBPL10 (oxysterol binding protein like 10)
- P3H2 (prolyl 3-hydroxylase 2)
- PBX1 (PBX homeobox 1)
- PDE4B (phosphodiesterase 4B)
- PEG10 (paternally expressed 10)
- PLA2G4A (phospholipase A2 group IVA)
- PLEKHM1 (pleckstrin homology and RUN domain containing M1)
- PRUNE2 (prune homolog 2 with BCH domain)
- S100A8 (S100 calcium binding protein A8)
- SLC2A5 (solute carrier family 2 member 5)
- TACSTD2 (tumor associated calcium signal transducer 2)
- TFPI2 (tissue factor pathway inhibitor 2)
- TRIB2 (tribbles pseudokinase 2)
- USP34 (ubiquitin specific peptidase 34)
- VAMP1 (vesicle associated membrane protein 1)
- VAMP8 (vesicle associated membrane protein 8)

Decreased expression (39):
- ACSL1 (acyl-CoA synthetase long chain family member 1)
- AKR1B10 (aldo-keto reductase family 1 member B10)
- ALDH1A3 (aldehyde dehydrogenase 1 family member A3)
- ANPEP (alanyl aminopeptidase, membrane)
- CCL2 (C-C motif chemokine ligand 2)
- COL9A3 (collagen type IX alpha 3 chain)
- COMP (cartilage oligomeric matrix protein)
- CXCL8 (C-X-C motif chemokine ligand 8)
- DHRS2 (dehydrogenase/reductase 2)
- DSP (desmoplakin)
- DUSP22 (dual specificity phosphatase 22)
- EPHB2 (EPH receptor B2)
- FGFR3 (fibroblast growth factor receptor 3)
- GATM (glycine amidinotransferase)
- GMDS (GDP-mannose 4,6-dehydratase)
- HMGCS1 (3-hydroxy-3-methylglutaryl-CoA synthase 1)
- HMOX1 (heme oxygenase 1)
- IGF1R (insulin like growth factor 1 receptor)
- IGF2BP3 (insulin like growth factor 2 mRNA binding protein 3)
- IL17RB (interleukin 17 receptor B)
- INSIG1 (insulin induced gene 1)
- KLF4 (KLF transcription factor 4)
- KLK11 (kallikrein related peptidase 11)
- LSS (lanosterol synthase)
- MAFB (MAF bZIP transcription factor B)
- MAPK6 (mitogen-activated protein kinase 6)
- MSMO1 (methylsterol monooxygenase 1)
- PCOLCE (procollagen C-endopeptidase enhancer)
- PTGES (prostaglandin E synthase)
- RAB11A (RAB11A, member RAS oncogene family)
- RHOBTB3 (Rho related BTB domain containing 3)
- SCD (stearoyl-CoA desaturase)
- SLC27A2 (solute carrier family 27 member 2)
- SQLE (squalene epoxidase)
- TFF3 (trefoil factor 3)
- TNC (tenascin C)
- TSPAN8 (tetraspanin 8)
- UBE2E3 (ubiquitin conjugating enzyme E2 E3)
- VOPP1 (VOPP1 WW domain binding protein)

Gene list: BRD-K14844937_METHYL-6,7-DIMETHOXY-4-ETHYL-beta-CARBOLINE-3-CARBOXYLATE_HA1E_24.0_h_10.0_um
